Set: Sulindac-64 mg/kg in Corn Oil-Rat-Kidney-5d
Species: Rattus norvegicus
Database: Enrichr library DrugMatrix
Set type: genes differentially expressed in rat or human cells and tissues after a compound
Resource: https://ntp.niehs.nih.gov/drugmatrix/

Up-regulated or higher (332):
Emc3, Pdcd6ip, Trir, Mcee, Kmt2b, Unc50, Nap1l4, Uxt, Ndufb11, Psma2, Hmgb1, Gabpb1, Selenbp1, Cdo1, Mrpl30, Dusp2, Lyz2, Fbxo9, Gramd1b, Ostf1, Rps10, Kifc1, Ubxn6, Ethe1, Aif1,
Rida, Tmem208, Farsb, Tmem14c, Rps8, Ccz1, Rpl21, Nat8f3, Mrpl11, Lsm3, Ndufa5, Cox7a2l, Amfr, Dapk1, Nptxr, Gsta2, Gldc, Mrps33, Btf3, Mrps5, Dcxr, Ctsh, Hrg, Ddx27, Banf1,
Capn15, Chd8, Use1, Sub1, Baz1b, Yrdc, Psma1, Ilk, Tnfsf12, Tubb4b, Mrpl15, Atp5f1d, Ncbp1, Rbm3, Vps29, Park7, Hspe1, Epcam, Snrpel1, Mrpl32, Acadm, Ube2v2, Wnk4, Msl1, Med1,
Gpx3, Chchd4, Slc2a5, Mrps25, Gk, Usp2, Mgat3, Atp1b1, Psmb4, Pfdn5, Rps17, LOC685548, Kgd4, Polr2i, Cox7b, Sdhb, Eef1b2, Aspa, Hmgn1, Asxl1, Mccc1, Oxa1l, Pkib, Mrpl41, Acyp1,
Pip4k2c, Sars1, Rps6, Adss2, Spcs3, Rnls, Rpl12, Gpx2, C1h11orf98, Inhbe, Dalrd3, Acss2, Txndc12, Pbx2, Fibp, Ndufb5, Snx2, Iah1, Psma4, Dmac1, Pabir1, Ephx1, Nit2, Tbca, Bud31,
Comt, Higd2a, Rpl35a, Cisd1, Gng13, Chrac1, Tprg1l, Espn, Ppp4r3a, Ndufb8, Mtx2, Ltap1, Psma6, Uqcrh, Emc2, Cdc42, Atp6v1h, Cops9, Lage3, Dus1l, Trnt1, G6pd, Psmb2, Plac8, Selenoh,
Fam20c, Adora3, Son, Mrpl21, Anapc11, Acp2, Rps19, Ndufb7, Tmlhe, Vdac3, Cdkn1c, Timm10, Pck1, Gemin6, Mrps31, Klf15, Ivd, Prph, Fkbp5, Eif2s2, Cox19, Rps20, Ndufb10, Popdc2, Fcf1,
Mtch2, Mrpl16, Etf1, Fahd2a, Cstb, Psme2, Ccl6, Txn1, Rpl32, Plaat3, Mrps24, Defb1, Sfr1, Rbm39, Xylb, Pklr, Lypla1, Sox18, Acy1, Rpl6, Dnpep, LOC366772, Folr1, Rpl10a, Msrb1,
Zfand6, Katnbl1, Mrpl28, Psmb3, Stmn1, Rnaset2, Slc29a3, RGD1564906, Retsat, Pbld1, Pyroxd2, Selenop, C18h18orf32, Tram1, Ibsp, Hnrnpk, Sft2d1, Cp, Gsta3, Pld2, Tceal8, Tmem50a, Nupr1, Hspa8, Ppp1ca,
Rps5, Cyp51, Sar1b, Mrpl42, Fmc1, Kcna2, Arpc1a, Ppp2ca, Alpk3, Gdf15, Prdx1, Kdelr1, Mrps14, Nr1h3, Mrpl17, Cox14, Pcna, Ccni, Perp, Bsg, Mrpl53, Psmd12, Ugp2, Ddc, Ptcd3,
Fam120a, Acta2, Atp5po, LOC690109, Nme1, Plrg1, Atp6v1f, Bnip3l, Pdcd6, Rmi1, Abhd8, Zfp746, UGT1A6, Psme1, Dnaja2, Psma5, Mrpl9, Ghdc, Faap24, Selenof, Ptpn7, Mat2b, Ran, Pxmp2, Ttc1,
Bdh2, Hspbap1, Mrpl27, Nme3, Ndufa10l1, Rps11, S100a9, Fbl, Hmga2, Cubn, Bola1, Wfdc2, Enpep, Vps51, Nlgn2, Rarres2, Hddc3, Scn4a, Eif3g, Vkorc1, Pitpnb, Sccpdh, Gstp1, Samm50, Mrps11,
Pccb, Tmem223, Eif3h, Atp5mf, Scoc, Ciao2a, Ndufs2, Igfbp2, Pnpla2, Gc, Atp5pb, Atp5f1c, Cotl1, Hprt1, Pfdn2, Fh, Hao2, Nubp1, Rtl8a, St3gal6, Tns1, G0s2, Rab5if, Lamtor2, Tff3,
Rpl23, Mrps16, Gadd45gip1, Kmo, Asic3, Cltrn, Polr2g

Down-regulated or lower (268):
Mpst, Slco1a8, Pnp, Grn, Arf4, Bkgd, Hspa5, Fam149b1, Tmed10, Slco1a1, Agxt2, Prss8, Galnt11, Etnk1, Calb1, Cox5a, Gclc, Minpp1, Fbxw5, H1f0, Acsl4, Slc22a2, Cdh1, Mgll, Phb2,
Oplah, LOC100125365, Ftcd, Hand1, Canx, Bckdk, Gal, Snx3, Gadd45a, C13h1orf115, Ranbp1, Furin, Slc16a1, Pgap6, RGD1561181, Zfp36, Top1, Lrpap1, Tacr1, Ndufa3, Camk2n1, HIST1H4B, Clcn1, Eif4g2, Maf,
Rps3a, Acads, Tspan3, Rhcg, Ltbp4, G6pc1, Haus7, Sdhd, Plekhb2, Glmp, Pnrc1, Bag3, Gstt3, Chchd3, Anpep, Itm2c, Ppp2r1b, Hadhb, Sptbn1, Egln1, Tollip, Pdlim4, Rack1, Smad5, Diaph1,
Prr3, Lamp1, Tpcn1, Eln, Ndrg1, Ppp1r1a, Haao, Bex3, Bloc1s5, Tln1, Ndel1, Ermp1, Bpnt1, Ccn2, Gjb1, Pxmp4, Nr1h4, Apcs, Tfrc, Smagp, Cycs, Plau, Fxyd2, Acsm2, Zfp469,
Tpm4, Stip1, Dstn, Cela1, Spp2, Calm3, Acox1, Ubl3, Gabarap, Lamp2, Cxcl16, Hsd11b2, Rpsa, Zfp354a, Slc25a3, Akr1b1, Rpl10, Nrep, Irf2bpl, Pah, Smpd1, Dlat, Nedd4, Klf9, Rps15,
Tst, Abhd14b, Col4a1, Rab29, Pllp, Uso1, Cd74, Dpp4, Acaa1b, Napa, Casr, Ldha, Igsf11, Src, Gatm, Atp6v1a, Cxxc5, Btg2, Slc22a12, Ivns1abp, Txnip, Rnf5, Pcbp1, Ninj1, Atrnl1,
Tpt1, Zfp36l1, Anp32e, Cnpy3, Acaa2, Nr2f6, Ak3, Ap2m1, Glod5, Dmgdh, Cyb5a, Agpat1, C1qbp, Rab11b, Pdk2, Mrfap1, Umod, Slc38a2, Dlg1, Tuba1b, Cxcl12, Arf5, Immt, Dio1, Hadh,
Slc3a1, Fbln5, Fermt2, Kiaa1191, Arhgef12, Stat3, Klk1b3, Osgin1, Dcn, Pgk1, Tcp1, Acadvl, Ahcy, Adamts1, Hk1, Rbm8a, Khk, Klc1, Glul, Fth1, Fbp1, Bmal1, Flna, Mbd3, Upb1,
Lamtor1, Dpp7, Rbp1, Sparc, Thada, Sert1, Fmo3, Sat2, Egf, LOC302085, Ggh, Depp1, Vmp1, Prkar2a, Herpud1, Rbbp7, Ldhb, Tsc22d1, Rin2, Ehd1, Cfl1, Pecr, Idh3g, Hnmt, Wsb2,
Coa5, Ezr, Akr1a1, Tgm2, Igfbp5, Plekha1, Atp6ap2, Col4a5, Slc22a5, P4hb, Eci3, Pacc1, Aadat, Cisd3, Dusp3, Cndp1, Ephx2, Arid2, Atp5mc2, Slc27a2, Rap1gap, Cnppd1, Acsl1, Adtrp, Bri3,
Pgam1, Slc25a30, Inmt, Mpp1, Cx3cl1, Anxa5, Mpc1, Srsf11, Dusp7, Fcgrt, Abhd17c, Slc25a25, Nherf1, Ube2b, Trim35, Atp5f1a, Mgst1, Akr7a3
